Organism: Homo sapiens
Source: Enrichr library LINCS L1000 Chem Pert
Set type: genes differentially expressed after treatment with a drug or compound
Resource: https://clue.io/

Up-regulated or higher (5):
- ITGA2 (integrin subunit alpha 2)
- LIMCH1 (LIM and calponin homology domains 1)
- ARHGAP35 (Rho GTPase activating protein 35)
- ATP5PF (ATP synthase peripheral stalk subunit F6)
- DOCK9 (dedicator of cytokinesis 9)

Down-regulated or lower (5):
ACAA2 ADAM17 ARHGEF18 COPZ1 CYP4A11

Gene list: CPC009 PC3 6H-BRD-K67484673-10.0
